Organism: Homo sapiens
Source: CM4AI KOLF21J CRISPRi Gene Perturbation Atlas, Harmonizome

Up-regulated genes (224):
ACTL10, ADAM7, ADCY4, AJM1, AKNAD1, ALAS2, ALG1, ALG10B, ALOXE3, ANKRD53, ANKRD62, APBA2, ATP4B, AZGP1, BANF2, BCL2L14, BCL7C, BEND2, BIRC3, C19orf67, C1GALT1C1L, C2orf78, C5orf52, C9orf43, CALHM5,
CAPN9, CARD18, CCDC170, CCDC197, CCDC88A, CD80, CFAP65, CHEK2, CILP, CLDN11, CLDN14, CLEC2A, CLPX, CMYA5, CPB1, CRYL1, CST7, CTAGE15, CYP20A1, CYP2E1, CYP3A5, DDIT4, DIO3, DLL4, DPEP2,
DYNLL2, EFCAB3, EPB42, ERVMER34-1, ESAM, FAM9C, FBN2, FBXO16, FBXO40, FCGR2A, FITM2, FLT1, FMO5, FNDC9, FOLR3, FOXC2, FOXD1, FPR1, FUT5, GAD1, GAS2L2, GATA1, GATAD1, GBA3, GBP5,
GFY, GGA3, GNLY, GOLGA3, GOLGA6L4, GOLGA8R, HEPACAM, HIBCH, HLA-DMB, HMGB4, HNF1B, HPR, IFIT1B, IGSF6, IL18R1, IQCN, KAT7, KCNH5, KCNJ8, KCNK3, KCNK4, KCNN4, KLF17, KLHL6, KRT17,
KRTAP5-2, LAMB4, LIX1, LMX1A, LOC124905976, LPAR2, LPIN2, LRRN4CL, LRTM3, LYVE1, MAGEC3, MAP2K4, MKRN3, MLC1, MR1, MRPL57, MSH2, MT1A, MUC17, MXD3, MYL10, MYLK4, NDP, NEXMIF, NFYA,
NPFFR1, OPN4, OR13A1, OR2A1, OR2A5, OR2F1, OR56A3, OR9Q1, OTP, PABPC1L2A, PACRGL, PAGE1, PAK2, PAX2, PCDHA7, PCDHGB1, PDE9A, PDS5A, PF4V1, PGM5, PIP5KL1, PLAAT2, PLAGL1, PLAU, PLEKHM2,
POLR2B, POMT1, POTEI, PPP1R7, PRAP1, PRKACG, PRR20G, PXMP2, PXT1, RAD21L1, REV1, RNF113B, RRAD, RRAGA, RSPH4A, S100A14, SAA2, SBK3, SELENOS, SEPTIN14, SERPINB8, SHOX2, SIM2, SLFN12L, SMIM35,
SOHLH1, SOX1, SOX18, SP4, SPATA22, SPP2, SRL, SSTR3, SYNE3, TBC1D28, TCEAL7, TCF15, TDO2, TEKT2, TEX19, TEX261, TEX36, TG, TGM7, TIMD4, TIMP3, TMCO5A, TMEM176A, TMEM31, TNFSF10,
TNIP3, TNR, TRA2A, TRIM5, TSPO2, TXNDC8, UBE2D3, UGT2A1, ULBP2, VSTM1, WDR81, WDR97, ZAR1, ZBED6, ZDHHC8, ZMYND12, ZNF195, ZNF224, ZNF467, ZNF582, ZNF674, ZNF691, ZNF726, ZNF99

Silenced gene: SIGLEC10
